Set: CRCGN017_MCF10A.TP53.M_24H:J07
Species: Homo sapiens
Database: Harmonizome dataset Carcinogenome Chemical Perturbation Carcinogenicity Signatures
Description: oxytetracycline.hcl 99.8 um perturbation at 24 h in MCF10A.TP53.M (Carcinogenome)
Set type: small molecule perturbation
Association: gene-small molecule perturbation associations by differential expression of gene following small molecule perturbation
Measurement: gene expression by L1000 assay

Increased expression (295):
GFPT1, MTHFD2, AGR2, PCK2, PYCR1, TXNRD1, CHAC1, TRIB3, SLC7A11, GARS1, ATF4, SLC1A4, AARS1, CXCL2, GLRX, ASNS, EIF4EBP1, CTSL, NUCB2, FYN, HBA1, RELB, P4HA2, PHGDH, ARHGEF2,
LOC128125814, PSAT1, SHMT2, CARS1, VSIG2, POLD4, SLC1A5, CEBPG, UBQLN2, GRB10, IL1B, CHIC2, PMAIP1, XPOT, FKBP14, HERPUD1, DDX10, ECH1, SARS1, TES, EGR1, SLC3A2, CCNA1, WARS1, CHMP4B,
SCFD1, DECR1, SLC35B1, WIF1, GAA, MARS1, STUB1, P3H1, IFRD1, HMOX1, UFM1, TRIB1, EPRS1, IBTK, TARS1, FHL2, UGDH, YARS1, LARP6, DDIT4, NARS1, TMEM39A, PTGS2, EDEM1, PGM3,
HAX1, RBKS, INHBE, G0S2, SQSTM1, CASK, STC2, CALU, PKIG, CXCL3, ZCCHC8, NRBF2, DNAJC1, DNAJC12, LYPLA1-TCEA1, ST3GAL5, DNAJB9, IER3, DNAJC10, SPAG4, SIL1, TBPL1, PRAF2, EGR3, MOSPD2,
ARCN1, ARMCX3, CXCL5, GOLGA3, IL21R, IFT88, ERP29, STAMBP, ABCG1, ATF6, CSGALNACT2, AMZ2, BDNF, SLC31A1, CNIH1, RAB11FIP2, TTC17, NIT1, ODR4, HYOU1, P4HB, AGA, LAX1, GMPPA, TERF2IP,
VEGFC, MAGED2, RPS6KA2, PLAUR, SCCPDH, RBCK1, FOSL1, CEMIP, KIF3B, CAMTA2, CDPF1, METTL25B, SEC63, AKAP17A, JMJD1C, PDGFA, LTBR, IL1A, TBL1X, CCPG1, HMGCL, GOLT1B, MID1IP1, ZFP69B, DHRS7,
SLC30A1, ZBTB11, SMIM10L1, DNAJB14, COPB1, ANKRD11, ACSS3, GORASP2, GALE, COLGALT2, GOLT1A, CD55, CTBS, ARID4B, HSPA13, ATP2B1, HSP90B1, GTPBP2, TESC, H1-0, ZNF84, PIGP, IARS1, NDEL1, MOAP1,
LOC102724560, HBEGF, HADHB, SLC38A2, BMP4, TMEM131, SLC50A1, ZNF410, RWDD2A, SERINC1, AKTIP, ZMYM2, SLC33A1, ACADVL, SLC25A6, ZMAT3, SETD5, GCC2, IFT20, CEP57, ZPR1, ALAS1, LRP10, SIAH2, EIF2S2,
AZIN2, CNRIP1, RNF103, ETHE1, NAT9, MYDGF, MAP1LC3B, VIPAS39, SERPINB8, JTB, STK10, LIN7A, UFL1, USP21, HBB, STX1A, CSF3R, RPN2, PCCB, HSPA5, LAMB3, USO1, VPS9D1, MRPS16, MYLK,
NCK2, SEC24A, RMDN1, SYNGAP1, AQP9, ALDH2, WIPI1, GTF2H3, TNFRSF12A, CREB5, TGFBI, MTMR6, MED8, MTIF2, NPC1, BANK1, EMC7, MAN2A1, NLRP4, SEC24D, NGLY1, ARF4, LOC122526780, LOXL1, HDLBP,
STX8, AKIRIN1, CKAP4, DHRS4, DRAP1, SCG5, NAB2, LMO4, NUBPL, CREB3L2, VRK2, EIF1, HHIPL2, RNF220, PHF20L1, SLC35G2, S100A12, DNAJB2, MARCHF5, RNF170, CHGB, CNDP2, TBCB, SHC1, MANBA,
CALCOCO2, WBP4, SERP1, TRIP12, UGGT2, AMPH, MBD5, ZNF419, METTL22, CYP24A1, VPS11, RNF34, PTPRE, CCS, MIDEAS, FICD, GABARAP, ABI2, FKBP11, MLYCD

Decreased expression (299):
S100A4, HMGCS1, CDC45, HSPB1, KIF20A, PSRC1, STMN1, INSIG1, CCDC86, POLE2, GINS3, HOXA5, ANKRD10, CDK1, BIRC5, SH3D19, ALDOC, RGS2, ERCC6L, ELOVL6, G3BP1, PAFAH1B3, ADRB2, RPA3, NSDHL,
FEN1, MSMO1, ANXA2, SESN1, SQOR, BAG3, PRR15L, CCNB1, DCK, FKBP5, TMEM109, UBE2C, PYDC1, ASF1B, CCNF, OAT, MYBL2, XRCC6, GLO1, NUP93, NUSAP1, CENPM, SPC25, CIAPIN1, STAP2,
CDK2, BZW2, HOXA4, OIP5, SMNDC1, GNB1L, UQCR10, SRSF3, GMNN, DLGAP5, SLC25A10, CCNA2, PRKAR2B, SYNE2, SUV39H1, MVD, TCEA2, CAB39, ARHGAP15, NDUFA8, CPNE3, EMP2, CD207, GINS2, FGFBP1,
POLA2, SHMT1, CD320, SRSF2, KRT15, PARPBP, ESRP2, NEIL3, GPD1L, GPR88, EFEMP1, RFC3, FGFR3, DNM1, CHAF1A, AMDHD2, PSMA2, CYCS, CCND3, CAV1, KDM3B, TK1, TSPAN6, HMGB2, MCM6,
WDR77, MTA2, CDK9, HMCES, INCENP, CRYZ, KIF18B, PSMB3, POLR2H, GRWD1, PGAM4, RTL10, B4GAT1, DTYMK, TMEM14A, DYNLT3, CDCA3, CDC20, RAD54L, MCM7, AURKB, SOAT2, NT5DC2, MCM10, PPP2R5D,
SREBF2, HADH, ZNF274, HMGCR, CRIPT, ANP32A, PRRG4, TMPO, SLC1A3, ITGB3BP, YKT6, MYO19, NAP1L4, NUDT1, CCNK, ACLY, MAP3K10, TTLL12, FIRRM, ZNF207, CHORDC1, HOXC6, STAU2, PSMB10, IGSF3,
PBK, VAV3, NELFCD, CAV2, MTHFSD, DHCR24, ANGPTL7, MRPL44, GTF3C4, SH3GLB2, SLC25A1, MCM5, TRIP13, SLIT2, FUBP3, TMEM160, CCDC25, NCAPD3, SORBS3, DDX39A, MCM3, POLD1, BAHCC1, FAM32A, HMGB1,
DNA2, AURKA, NUP160, DHFR, ELAC2, MRPL12, COX16, TUBA4A, H1-4, NUP85, PIMREG, MIS18A, TAF5, ARRB1, TBC1D10C, KIF11, FAM234B, MAFB, ZDHHC6, SLC37A4, CNN3, CD58, SNX10, CAPN10, TMEM164,
ZBTB24, KRT13, PRPF31, GINS1, MSH2, DNTTIP2, CDC23, FANCI, FAT2, TEDC2, MDC1, FOXM1, ATL2, CDC7, SRSF7, RGS19, PSME3, NOC2L, MAP3K6, THUMPD2, ATP6V0B, PLK1, HNRNPUL2, CILP, LHX1,
DPYD, MCMBP, GEMIN4, BTBD2, LBR, MPC2, PLAAT4, FHL5, HMG20B, PGRMC1, PAXIP1, PHF2, PPP1R12B, SRRT, LRIG1, DNMT1, ARHGDIB, GTF2A2, DEF8, CENPA, INPP4B, ALG8, MYH11, NASP, APH1A,
DBF4, DNMT3L, PLSCR1, PNPLA3, TMEM255A, SPTBN2, RIPK4, NEK2, CELSR2, MVP, CORO1A, PSMD1, CDC25A, CYP51A1, NUP107, PHACTR1, KIF4A, DDX6, MAD2L1, ARHGAP11A, TRIP10, DDR1, KLHDC3, IDI1, CSTF2,
PTTG1, MCM4, PDGFRL, RUVBL2, JAG2, LARS2, CCN5, MED22, NSMCE4A, FMO1, STEAP4, DEPDC1, CCNB2, SCD, TROAP, UBAP2L, ASB6, CSAG2, STARD7, ZDHHC13, HSPA1B, HERC6, CLUH, DNAJA1
